Organism: Homo sapiens
Source: Harmonizome dataset LINCS L1000 CMAP CRISPR Knockout Consensus Signatures
Set type: gene perturbation
Association: gene-gene associations by differential expression of gene A following perturbation of gene B
Measurement: gene expression by L1000 assay

Increased expression (249):
MBD1, IFI27, ATF3, NNMT, HSPA6, C3, DEFB1, FGB, SPINK1, CFB, HSPA1A, CHEK2, ISG15, FABP5, TNFRSF10B, TAGLN2, S100A10, KLF4, PDGFRL, COL15A1, IFIT1, NAT1, COL11A1, COL5A2, THBS2,
THY1, LRRC17, CMAHP, HOXB7, MYOF, TNFSF10, C1S, DKK1, TCIM, ASPN, COL3A1, TRIM22, OAS1, GPRC5A, HOXB2, RELB, CRIP1, SPATS2L, AKR1C2, MTUS1, EGR3, FGG, MYO1C, MX2, H2AC6,
LOXL2, GNAS, BIRC3, LY86, NXT2, SCGB1D2, AHR, MXRA5, COL5A1, MX1, BAD, ANXA1, HMOX1, TUBB2A, IFI44L, ACAA1, IFI16, PPA1, LGALS3, MAGEA3, H2BC5, CST6, MRPS30, AHNAK2, IFI6,
LIMS1, JPT1, IL15, ADAMTS5, KRT14, GPR137B, PTK2, LIF, TJP2, ACTA2, CDH6, SP110, SCGB2A2, FGL1, SCGB2A1, PSMB8, PLAAT3, GRB7, DAXX, SERPINB2, KRT23, DIPK1A, CYP4B1, ANXA2, OAS2,
EGFL6, TM4SF1, ANXA2P2, MUC16, IFIT3, CXCL10, CRYBG1, SP100, GOLT1B, UCP2, CCL20, SERPINH1, OLFML3, GOLM1, INPP4B, PFN2, HSPB8, SLC39A14, C5orf15, GEM, COL1A1, ITIH5, MFAP5, IER5, TUFT1,
PLSCR1, GADD45A, ISG20, TP53I3, RAB11FIP1, IGF2BP3, EIF3H, GABRP, MMP19, SNHG32, STAT1, CYP27B1, RGS3, BTG3, MT2A, FGA, PITPNB, RTP4, RBKS, ADAM12, ZNF706, SERPINF1, PABPC3, CLDN10, PLPP1,
IGF1, PDGFD, MYBPC1, UPK1B, PLAGL1, OLFML2B, PNMA2, TBC1D8, MCUR1, OLFML2A, MLF1, IL6, MRPL19, SH3GLB1, DUSP14, RALB, HSPA8, DNAJB1, KRT18, FOSB, AKR1C1, CLU, SCNN1A, PRPF4, MEIS1,
VCAN, PRSS23, VAPA, EMP1, DNAJC2, KRT7, ERGIC2, TMEM176B, MT1F, PPP1R15A, PLK2, EGR1, TPPP3, PTEN, UBE2L6, IL1R1, CDKN1A, IFIH1, NEU1, DCN, HLA-B, RRAD, DTX4, PLCE1, UCHL1,
LMCD1, BCL3, EDN3, GATM, ELP3, CASP7, EGLN3, POLG2, BAZ1A, SAT1, IFT20, SCEL, EYA2, CXCL14, BBLN, AKR1B10, KMO, COPZ2, EIF4E2, AACS, SYBU, H1-2, RND3, TXN, ARF3,
CLEC3B, MCTS1, ASS1, ID3, CST1, CD36, ATP6V1H, OXTR, LAMB1, UFC1, ELF3, PEA15, GBA1LP, ZNF277, IRAG2, PDZK1, HOXB6, TMEM176A, E2F2, MUC5B, TPBG, TRIP6, DIO2, MAB21L2

Decreased expression (250):
SNCA, CDH3, MAP7, OLFM4, ELANE, S100A8, TXNIP, MMP9, CHI3L1, TARP, DEFA4, CAMP, S100A12, PRDX2, PRTN3, CLC, CASP10, CEACAM8, NELL2, SPRY2, HBD, PRG2, S100P, AZU1, BPI,
LYZ, BEX1, JMJD6, SLC6A8, S100A9, NDNF, CEACAM6, SLCO4A1, CCND2, LTBP1, MAP3K5, SELENBP1, SLC37A4, CD40, LCN2, CST7, NUCKS1, CTSZ, AHSP, MPO, AUTS2, SVIL, C7, USP7, LTF,
MS4A3, H1-0, PRUNE2, DEGS1, NCAM1, SELENOP, CKAP4, DLGAP5, FCN1, PDE4D, CRISP3, RNASE2, HMGB1, SPINT2, ITGA6, PPP3CB, NRN1, QPCT, CTSG, ZNF274, PLN, TRIB2, HNRNPA3, CHST2, GPRASP1,
CHIT1, NES, G0S2, UNC13B, BCL11A, PGLYRP1, CLEC5A, CYBB, MMP8, SPOCK2, IPO9, KAZN, FCER1G, TYROBP, MNDA, CA11, TFF1, KANK2, NPTX2, PAX6, NDRG1, PDZK1IP1, LGR5, CD8A, RSBN1,
PPBP, ICMT, PRPF8, PCP4, EPN2, HMBS, SIRT3, COLEC12, MMP12, BBX, RHOB, USP48, PCDH9, SORBS2, CCDC85B, DDAH1, TGFBR3, IL7R, TARDBP, LRP8, TSPAN13, CTSS, IFRD2, PTCH1, ANP32A,
PTPRN2, ALDH2, GAL, GPSM2, PTPRD, EMP2, LTBP2, MDC1, GPM6A, ATP1A2, USP14, MYH10, NTS, CACNA2D2, KANK1, CBX7, RETN, ARHGEF12, GZMA, TMC6, CD2, MAPKBP1, ACTR2, FPR1, CENPE,
PIK3R1, SV2A, CCR2, HNRNPH3, GET1, HMGN5, MGAM, KIF1B, PCSK1, FCGR3B, GPC3, ATP10B, ID4, ADAM22, TSPYL1, PRF1, PSRC1, SLC35E2B, HIP1, TLE2, IARS2, MYH11, FERMT1, PCSK1N, SPRY1,
B3GNT1, ITGAM, LBR, NCOA3, SKI, LXN, BIRC5, ZMIZ1, COL9A2, HACD3, TSPOAP1, CPE, APBA2, RBL2, CD9, PCYOX1, TBC1D16, CSGALNACT1, ARG1, LDLRAP1, TERF1, ACAT2, IL18RAP, ZBTB38, NBPF10,
BCL11B, CLCN3, CA9, MYL1, GALNT7, ENG, CPVL, DPAGT1, TCEAL2, FAM107A, RBM8A, FRZB, RNASE3, PTPRK, TMEM158, GLOD4, ATP8A1, ALAS2, PDE9A, DUOX2, CREB3L2, SRRM1, MAOA, ATP2A3, TBX3,
NPTX1, MBOAT2, H2AX, DPM3, ZBTB20, CCND1, SMTN, GZMK, PER3, CACNA1A, HDAC6, VPREB3, C3AR1, AMT, FLOT2, KCNK3, PADI4, HEPH, RASIP1, STON1, AMD1, PRMT2, PDLIM3, MSANTD2, SLC4A1

Gene set: TMEM255A
transmembrane protein 255A.  (NCBI Entrez Gene Database, 55026)
Link: https://ncbi.nlm.nih.gov/gene/55026
